Organism: Homo sapiens
Source: Harmonizome dataset CM4AI KOLF21J CRISPRi Gene Perturbation Atlas
Set type: gene perturbation
Association: gene-gene perturbation associations by differential expression of gene A following perturbation of gene B
Measurement: gene expression by RNA-seq

Increased expression (291):
PKD2L1, UBE2QL1, TRIM17, FOXP2, NOTCH4, GP1BA, KCNRG, FAM86B2, SLC22A25, RGPD5, CYP4Z1, STAT5A, B3GNT4, ALOXE3, LYZL6, FLRT1, GPR33, GSG1, H3-7, HES4, CYSRT1, CACNA1G, SLC25A41, GLUD2, ENO3,
RAC2, LOX, C11orf42, C11orf87, SLC9C2, AFM, MYCT1, VEPH1, ELSPBP1, PDE7B, PAX3, CEP295NL, LRG1, GABRA1, RSPO3, MFAP4, PBOV1, GPR26, RRAD, DRP2, IL18R1, CYP27B1, KLLN, SFXN3, SPX,
PRDM1, CFAP58, FAM9C, TP53INP2, CLCF1, FGF4, PFKFB1, VCX, NPTX2, PTGS1, MS4A18, RGPD4, RGPD3, SLC28A2, RLN1, F2, PLK5, RIMBP3C, TMEM121, FAM216B, AVP, MPO, CACNG1, PEX39, GATA6,
ROPN1, PABPC1L2B, OR2D3, VCX3B, C7orf57, PLB1, GLIPR1L2, PRRT4, SH3TC1, TMEM235, MAGEB2, RAB36, MYEOV, MPIG6B, CFAP141, CPLANE2, KASH5, CARMIL3, TMEM271, FYB1, PCDHGA9, GBP3, KRT86, WASH8P, NBPF14,
TFPI, PCDHB11, SLC35D3, CHRNG, NIPSNAP3B, SDR9C7, PRR23C, RSPH6A, SPINK4, TMEM176B, TMEM212, MAGEA4, FOXA2, TNNI1, TMEM151A, DCPH1, SLC6A4, CAPN11, HDC, OR2A5, DDX43, TBX20, RAET1E, ARHGDIG, GJA4,
HMGCLL1, FOLR1, SLC6A18, SPOCK2, OR2B6, BAIAP3, DPRX, SST, CXCR4, SCML4, SPINK9, CD53, SLC6A13, FIBIN, LMOD3, PLEKHN1, PDZRN4, GSTT2B, EHF, PCDHGB2, SPTBN5, FNDC8, LRRC43, DNAJB13, ERICH6,
GRIN1, OPRK1, CERS3, CSTA, CERKL, MLIP, CHRNA6, CHIT1, ADAP1, TSPAN19, RASA4, CITED1, ESPNL, PCDHAC1, TTC24, C22orf31, SYT5, CFB, SLC36A3, GFY, NKX6-2, IL9R, ZC3H12D, COL9A2, GLRB,
AGAP2, OR4D1, TMPPE, CDH22, PFN4, ORM2, NYX, CHST5, APOB, KCNK15, TRIM29, AZIN2, ANGPTL3, HOXD13, SYTL4, PRR15L, ANKRD7, TSKS, LAMP3, DNAH8, ACKR1, NUTM2D, FAM25G, PSTPIP1, R3HDML,
WDR70, TWIST1, MBOAT4, ANXA2R, PAG1, GNG8, CD36, PITX2, HSPB2, TMEM52B, FRMPD2, IRX1, ACKR3, MAP1LC3B2, CYP2C8, BCL3, TAFA1, SPN, OBSL1, LAMTOR3, PNP, FYB2, PPP4R2, SREBF2, EMC6,
SPECC1, STRN, ARSJ, OGDHL, LAMTOR5, ZNF614, CNTN5, SPA17, ZNF296, LIMA1, BSPRY, SPATA12, SMIM13, AHSG, EGFLAM, MFNG, KLB, OTX1, FARSB, PRDM5, LSAMP, TMEM37, TMED10, PLXDC1, CPSF4,
BRMS1, CFAP126, KCNK6, PDCD7, MDP1, RDM1, LYPD6B, VAMP4, TAGLN, ADAMTS7, ISOC1, ZBTB42, SLC12A5, ALK, CRHR2, PIH1D2, ZNF837, MAP6D1, C17orf78, WDR24, C18orf32, TPGS1, TTYH2, CFAP44, WDR37,
ATG2A, S100A11, CIAO2A, RBPJ, PDE7A, WIPF3, RREB1, CDK11A, FERRY3, MZT1, STOX2, MND1, CDH24, PRPF8, DACH2, TSGA10

Decreased expression (118):
RWDD2B, C1QTNF3, MYLK3, TMEM74B, DEF6, SBSPON, KLF11, LGR6, FST, TNNC1, MDH1B, TMC3, TMC4, CNTN2, KLHL26, KCTD4, BRINP2, SULT1A3, ADAM32, IQCN, VEGFD, GPX3, ACSL5, GC, TMEM179,
CFAP144, AKAP3, AGTR1, SIK1, LINC02798, IPO4, RASL11A, CNBD2, LHX8, LOXHD1, ZNF674, AOC2, ADRA2C, CCDC175, DEMA1, CCL2, TGFA, GTPBP2, DNAH3, HCN4, CHST14, EIF2S2, PAK2, FADS2, USP2,
ZNF430, TGFBI, ZBTB41, HPCA, RHBG, RPS29, XPNPEP3, SPRED2, UBN1, OXR1, TLCD3A, DLG5, CCDC125, KCNB1, SV2B, MST1R, ITPKC, ZNF696, KCNMB2, WNK3, NUDT8, ZNF853, SMTNL2, RAI2, KMT2B,
STAC3, SPATA18, TRIM38, CFAP100, PLLP, CCNE1, MKI67, KCP, MYO6, ARL17B, DCP1A, ECE1, PCBP2, CIMAP3, NARF, MRPL41, MOB2, CRIP3, AHSA1, RSKR, ANKRD27, FAM234B, C1orf216, LSMEM2, KLHL28,
SERTAD3, KXD1, TATDN1, DNAH11, SLC4A2, ACADS, SDCBP, SLF2, SLITRK5, HERPUD2, TATDN2, MAK16, SYF2, MEF2B, TMEM209, YIPF2, EFHD2, LDHB

Gene list: TEP1
telomerase-associated protein 1. This gene product is a component of the ribonucleoprotein complex responsible for telomerase activity which catalyzes the addition of new telomeres on the chromosome ends. The telomerase-associated proteins are conserved from ciliates to humans. [provided by RefSeq, Jul 2008] (NCBI Entrez Gene Database, 7011)
